# BRD-K96704648_-666_PC3_6.0_h_10.0_um

Organism: Homo sapiens
Source: Harmonizome dataset LINCS L1000 CMAP Signatures of Differentially Expressed Genes for Small Molecules
Set type: small molecule perturbation
Association: gene-small molecule associations by differential expression of gene following small molecule perturbation
Measurement: gene expression by L1000 assay

Increased expression (7):
- 1060P11.3
- CSNK1E (casein kinase 1 epsilon)
- DDC (dopa decarboxylase)
- IFI6 (interferon alpha inducible protein 6)
- RGS2 (regulator of G protein signaling 2)
- RPS4Y1 (ribosomal protein S4 Y-linked 1)
- S100P (S100 calcium binding protein P)

Decreased expression (2):
- HOXA10 (homeobox A10)
- NRIP1 (nuclear receptor interacting protein 1)
